# PLEKHJ1

Organism: Homo sapiens
Source: CM4AI KOLF21J CRISPRi Gene Perturbation Atlas, Harmonizome

Up-regulated genes (293):
DRP2 SPATA6 S1PR2 OTOG MDH1B SLC26A8 BHLHE41 SPIN2B ZNF593OS PABIR3 PRDM13 ZNF583 ANKRD9 FOXO4 CYP4X1 ZFP41 AP4M1 TRIM32 NBPF14 OR52H1 PPFIA4 TNFSF15 DDX51 PARP9 CLCA1
SHC4 DOK1 PCDHGB1 PDGFD FUCA1 C3 LOC728743 CMKLR2 RUNX3 MIP LYPD3 USH1C NCR3LG1 WDHD1 CPEB1 BMF RASSF7 RIPOR1 TMEM74 ZSCAN20 PNPO SYNM RNFT1 CAPN13 SELENBP1
KLF9 KCND1 PROSER2 RANBP3L C6orf136 PGBD2 IQCM PIGM NAGPA ESYT3 MTMR1 ATP10A APOBEC2 IDNK NXPE1 GAL3ST4 RSPO4 LIMS2 KCNQ4 CCDC88C OTOGL SEMA3G SYNGAP1 AIFM2 ZNF764
NOD2 CCDC15 BCL2L10 LXN SLC66A1 MYOF KLK7 P3H4 CYGB VIPAS39 IMPG2 TNFAIP6 NPTX1 PRRT1 NEIL1 ROPN1B NAGS ABCB8 ADAMTS15 MEIS2 AIP IL17RB PANK4 MRO TNMD
SLC26A6 FUT1 TFPI2 ARRDC4 CHRNB1 ERV3-1-ZNF117 CMTR1 MICALL2 SLC44A5 SCUBE3 FCRLB SRRM5 DEPTOR CFAP126 PEX3 H2BC13 IL12RB2 SMIM10L2B SLC25A27 HCFC2 STAT5A CCNB3 TXNDC11 HLA-G CBY3
CEL INPP4B C19orf18 KCNAB2 RUNDC3B HYKK MAP3K3 NAB1 C2CD2L ABCC10 KIFC2 ABCA10 OPTC MSL3 COPZ2 ZNF484 CHIC1 RASAL1 TMEM255A ENPP6 ALG9 IL4I1 ABCC6 CYLD ARTN
C19orf38 RHBG ARMH1 MAP3K14 ZNF799 FDXACB1 EMC4 MESP1 MKRN2OS GCC1 ANKRD31 FOXB1 ZBTB37 DENND6B CRB1 SPARCL1 RBM46 GDPGP1 NFKBIZ CPXM1 SIAH2 PRICKLE3 OMD SLC1A1 C19orf47
PRIM2 HES2 ZIC1 KMO CCDC33 GPRIN3 IGSF5 DNAAF11 ERCC4 FAM229B GRM6 SMPDL3A PJVK SLC1A2 PADI1 PIGV REDIC1 ZHX1 UBQLN2 DPPA2 NR4A3 ALDH1A3 NEO1 CYP19A1 ZSCAN29
ZBTB47 TSKU CMYA5 DNAH2 HHLA1 FAM81B NALCN SGCG CHST1 HAP1 SPMIP6 NOMO3 SLC25A24 COMMD8 MYH2 RNF26 SERPINI1 DAZL TLR2 AGBL4 SMTN C1QL1 H4C16 H3C12 RASD2
DCDC2 ZSCAN31 KCTD18 HCN3 FKBP6 ZNF70 RAC3 HTRA3 SYN1 PDE4C CNTN3 MTERF2 DGKA ALS2CL P2RY12 ZDHHC23 PITPNM2 PNPLA7 PSMD13 GMPPA HPGD RXRB KBTBD11 COL5A2 C11orf98
STMND1 EPN3 CCDC24 SIRT7 NUDT8 TAS2R31 RASEF GRM5 MED16 URGCP PLEKHG2 PNLIPRP2 TIMP4 KCNC3 LRRC39 ABHD14B CCDC62 PROCR C1orf167 RWDD2A FICD ZNF548 ALAS2 SAXO4 JHY
TNFAIP2 IQCE EDAR BCL2L13 AMMECR1L NTMT2 MMP28 CLK1 EFEMP1 RGS19 SHD CA2 NCAM1 TNFRSF10C RNASE4 MED8 STX19 EXOSC4
